# Genes Changed In Cerebellum Of 6 Wk ATXN2Q127 Mice E-MTAB-6293

Organism: Mus musculus
Source: Enrichr library HDSigDB Mouse 2021
Set type: gene signatures collected for Huntington's disease research
Resource: https://www.hdinhd.org/

Genes (418):
A1cf, Abhd15, Abi3bp, Acvr1, Acvr1c, Adam23, Adamts19, Adamts3, Adcyap1, Aff1, Ago2, Aldoc, Ank1, Ankrd33b, Ankrd34c, Anks1b, Arap1, Arfgef1, Arhgap15, Arhgap20, Arhgap26, Arhgap31, Arhgap32, Arhgap40, Arhgap5,
Arhgdib, Arhgef33, Arid1a, Asb4, Astn2, Atf3, Atl2, Atp1a3, Atp2a2, Atp2a3, Atp2b2, B3gnt5, B4galnt3, Bahcc1, Basp1, Bcar1, Bean1, Bid, Bsn, Btg2, C1qa, Cabp7, Cacna1a, Cacna1g, Cacna2d2,
Cacnb2, Cacng2, Calb1, Camta2, Casp3, Casq2, Cbl, Cd47, Cdh9, Celf2, Celsr2, Cep126, Cep72, Cep76, Cerk, Chac1, Chrdl1, Chrm5, Chst8, Clec7a, Clip3, Clmn, Clstn2, Cmya5, Cntn3,
Coch, Col16a1, Col18a1, Col24a1, Col5a1, Colec10, Colq, Corin, Coro2b, Cox6b2, Cpeb1, Cplx4, Cpne4, Cpsf4l, Csdc2, Cttnbp2, Cyth3, Dach1, Dagla, Dap, Dgkh, Dgkz, Disc1, Dlg2, Dlgap4,
Dner, Doc2b, Dock4, Dpp10, Dpy19l3, Dvl3, Ebf2, Efcab6, Eif1, Eif4ebp2, Epor, Espn, Etnk2, Etv5, Eya4, Faap100, Fam107b, Fam117a, Fam174b, Fam222a, Fam240b, Fam78b, Far2, Fbln7, Fbxl17,
Fbxl22, Fcer1g, Fem1c, Fer1l5, Fgd3, Fgf10, Fgf11, Fgf7, Fmnl1, Foxk1, Foxp4, Frmpd3, Fstl4, Fut9, Gabbr1, Gabbr2, Gabra2, Gal3st3, Galns, Galr1, Gap43, Garnl3, Gbp2b, Gchfr, Gdf11,
Gfap, Gfod1, Gldc, Glra2, Gnao1, Gng13, Gp1bb, Gpc6, Gpr171, Gpr63, Gpr82, Gria3, Grid2, Grid2ip, Grik1, H2bc15, Has2, Hdc, Hipk2, Hnrnpa3, Homer3, Hpcal1, Hrk, Hs3st2, Hspa12a,
Htr1b, Hunk, Icmt, Id2, Igfbp5, Il23a, Impg2, Inpp4a, Inpp5a, Insyn1, Ipo5, Ireb2, Irf2bpl, Itgav, Itgb6, Itpka, Itpr1, Kcna6, Kcnab1, Kcnc1, Kcnc3, Kcnd3, Kcnma1, Kcnmb4, Kcns3,
Kcnv2, Kctd12, Kctd9, Klhl29, Krt77, Ksr2, Lamc2, Large1, Lgr5, Lgr6, Lhpp, Lhx1, Lhx2, Lhx5, Lingo4, Liph, Lonrf1, Lrp1, Lrp8, Lrrn2, Ly86, Map1a, Mast1, Mast4, Mbl2,
Mdfi, Megf10, Mfhas1, Mlph, Mmp20, Mprip, mt-Nd2, mt-Nd6, Mtss1, Mtss2, Mttp, Mxra7, Mybpc1, Myo10, Naa15, Naf1, Nav1, Nectin1, Nek2, Nell1, Nexn, Nhsl2, Nlgn2, Nnat, Nog,
Nol3, Nomo1, Nos1, Nos1ap, Notum, Nova2, Nppc, Npr1, Nptx1, Nptxr, Nr4a2, Nr4a3, Ntf3, Nwd2, Opn3, Ostn, Otoa, Pappa, Pcbp2, Pcdh1, Pcdhac1, Pcdhac2, Pcp2, Pcp4, Pcsk6,
Pde5a, Pde9a, Peg10, Pik3r6, Pitpnm3, Plcb3, Plekhd1, Plpp6, Plxdc1, Pmf1, Pnma2, Pogk, Polr2a, Pom121, Popdc3, Ppp1r16b, Ppp1r17, Ppp1r1b, Ppp4r4, Prkcg, Prkg1, Prmt8, Prnd, Prrc2b, Prrt4,
Psd2, Ptch1, Ptchd4, Ptprm, Ptprr, Ptprz1, Qrfpr, Rab3d, Raph1, Rgs4, Rgs8, Rhobtb2, Ripor1, Ripor2, Rmdn3, Rnf152, Rnf19b, Rora, Samd3, Samd8, Sbk1, Scn4b, Sema7a, Septin11, Sestd1,
Sez6l, Sfrp2, Sfrp4, Sh2d4b, Shank1, Shank2, Shc4, Shisa6, Shmt1, Skor2, Slc12a5, Slc1a6, Slc20a1, Slc32a1, Slc36a1, Slc38a8, Slc44a5, Slc5a1, Slc6a17, Sorl1, Sox3, Sox9, Spag5, Spata46, Spns2,
Spry3, Spry4, Sptbn2, Sptssb, Srgap1, Srl, St8sia1, Stac, Stat4, Stk17b, Strip2, Susd2, Sv2c, Svep1, Svil, Syt7, Tbc1d15, Tcim, Tcp11, Tdrd5, Th, Timp1, Tlcd3b, Tlnrd1, Tmem102,
Tmem179, Tmem200b, Tmem26, Tmem94, Tmie, Tmtc1, Tnc, Tnfrsf8, Trabd2b, Trem2, Trib1, Trim62, Trim67, Trim9, Trpc3, Tspan11, Ttll5, Tuba8, Ubash3b, Ubqln2, Uchl1, Ulk1, Uso1, Uts2b, Vamp2,
Wasf1, Wasl, Whrn, Wiz, Wnk2, Wnt3, Xk, Xkrx, Xrcc3, Xylt1, Ywhah, Zbtb33, Zbtb34, Zdhhc14, Zfand4, Zfpm1, Zmat3, Zmiz1

Study: E-MTAB-6293
